Gene set: DIP2B
Species: Homo sapiens
Database: Harmonizome dataset CM4AI KOLF21J CRISPRi Gene Perturbation Atlas
Description: DIP2 disco-interacting protein 2 homolog B (Drosophila). This gene encodes a member of the disco-interacting protein homolog 2 protein family. The encoded protein contains a binding site for the transcriptional regulator DNA methyltransferase 1 associated protein 1 as well as AMP-binding sites. The presence of these sites suggests that the encoded protein may participate in DNA methylation. This gene is located near a folate-sensitive fragile site, and CGG-repeat expansion in the promoter of this gene which affects transcription has been detected in individuals containing this fragile site on chromosome 12. [provided by RefSeq, Aug 2011] (NCBI Entrez Gene Database, 57609)
Set type: gene perturbation
Association: gene-gene perturbation associations by differential expression of gene A following perturbation of gene B
Measurement: gene expression by RNA-seq

Increased expression (205):
SCN10A, BTN1A1, CYTIP, BTK, GLUD2, MILR1, CLEC19A, KCNJ9, SLC15A4, GPR55, AKR7L, FAM43B, TEX101, PCDHA2, PVRIG, AKAP3, TMPRSS11F, TNFRSF13C, SLC5A2, MSC, FNDC7, SCNN1G, PTGS2, HMX1, RPH3A,
TIE1, CHTF8, NPC1L1, SGK2, ICAM4, TAS2R19, IL2RA, GABRA4, ASMT, SPNS2, OR51L1, TMEM89, SOWAHB, HIPK4, B3GNT3, NLRP3, OR9H1, VXN, AJM1, CCDC198, H1-6, OTOA, CLDN14, FOXN4, APOBEC3A,
IQCN, SMIM31, OR1R1, ZC3H11C, KIF1C-AS1, NHERF4, C17orf113, H2BC8, SMIM45, H4C14, CYP2C9, TMPRSS6, MYEOV, C1QTNF1, KLRF1, NHLRC4, IL5, TACSTD2, SCRT2, MSX2, ULBP1, SPDYC, MTMR11, ZNF442, IMPG1,
ARMCX5-GPRASP2, PRDM6, CSAG1, CCDC42, WDR93, PRG4, PSAPL1, LPA, DNAH12, TDRD10, C11orf16, CBX8, FIBIN, CCDC27, C2CD4D, LIMCH1, ALOXE3, SERPINA5, ADAM2, GOLGA6C, RNASE11, ZNF541, CLDN34, EFCAB9, TSLP,
CXCR6, NOX1, TIGD3, LRRIQ3, KLF2, VWA3A, SLC2A7, PPP1R14C, NOTCH4, ERVV-2, POU4F1, GPR149, CCNA1, PCSK1, CCDC78, PDK4, UPK1B, MYLK2, MOS, AKR7A3, EMILIN1, COL17A1, CFAP47, FSHR, ITGA10,
CASD1, DLX5, DND1, HSD11B1, GSDMA, MR1, BRDT, AHSG, SLC27A3, MAGEA12, POU3F2, LY6G5C, AQP1, WFDC10A, EPO, FGF18, PATE2, ROM1, CD177, TCF21, WNT5B, ZNF132, KCNK3, PCDHGB2, OR52I2,
TBPL2, PLA2G1B, PXT1, IL32, CPO, CASS4, TGFB3, GSG1L, ALKBH8, C2orf92, ARHGAP1, EXTL3, CRYAB, MAP3K8, SFRP1, MPV17L, NPIPB6, KCND3, PHACTR4, KIAA1191, EMC8, BAMBI, DAZAP2, OTX1, FZD5,
BCL11B, CSK, CA13, VCF2, RBM8A, EYA4, SNAP25, SPDYA, DCLRE1C, NELFCD, C21orf91, PCSK1N, SUMO3, FBLN1, ASB7, SH3BP1, PERP, KMT5A, ATRIP, SYCE2, SOD1, FAR1, CAND1, LCTL, PRDM15,
LUC7L2, FAM161A, MFSD1, LIMD2, DGKE

Decreased expression (115):
DIP2B, RFX4, VIPR1, PDZRN4, CEBPD, LINC02762, CD247, CA10, EXD2, OGN, VSTM4, FAM151B, FGF19, PWWP2B, DISP2, KCTD11, CBFA2T3, OR52A5, ADGRE3, SUSD2, FRS3, TGM4, ZNF404, PRCD, FBLN7,
SFXN3, PROB1, GAD1, CLCF1, PFKFB1, GNAT3, PSTPIP1, KIF12, CCDC158, SAMD15, ADRA2A, APOBEC3G, PCDH12, LOC122539214, MUC19, LMOD2, CAMK2B, SCUBE2, TMT1B, INCA1, STX11, MAP3K4-AS1, BEAN1, CXCR5, S100Z,
CATSPER4, IFT54, ZNF468, MCTP1, MGA, DCAF1, SDCBP2, TRMT11, PHRF1, MCCC1, ANKRD65, CATSPERQ, CRIP3, TCEAL7, PCYOX1L, SUSD4, FAM3C, PKP4, MPC2, SAXO4, EFNB1, PLD2, KATNA1, NODAL, ZBED4,
CBLN1, ABCC6, VSTM2L, MRPL24, CPNE1, MTPN, CRACR2A, MYH3, GABBR2, FBLN5, HACL2, IWS1, TBC1D25, MRPL14, VSIG1, DPP6, PLEKHA6, ARL11, APOM, CRIPTO3, ZBTB47, MX1, ZNF551, TP73, LIN7B,
POLB, USP11, CD164, ZBTB17, ZNF736, TTI1, TEX22, CUX2, LNX1, SETDB2, DYNLT2B, RBAK, THOC3, ZDHHC17, SLC4A7
